# ZNF598

Organism: Homo sapiens
Source: CM4AI KOLF21J CRISPRi Gene Perturbation Atlas, Harmonizome

Up-regulated genes (209):
A3GALT2, ABCB11, ACRBP, ADCY8, ADGRD1, ANKRD2, ANKRD55, ANKS4B, APOL1, ATOH7, ATP13A5, ATP5PD, BBS5, BLNK, BMP8B, BMPR1B, BNC1, BRICD5, C1QL2, C2, C2CD4B, C2orf68, C3orf80, CARS1, CBLB,
CCDC198, CD300LF, CD5L, CDC50A, CDH17, CDH22, CEACAM16, CEP120, CFAP100, CFAP45, CIMAP1B, CIMIP2B, CIROP, CITED1, CLDN9, CLEC20A, COMP, CSMD1, CTPS1, CXCR2, CXCR6, DHRS9, DOHH, DUSP29, DUSP8,
E2F3, EFCAB12, ELFN1, EPO, EPPIN, ERP27, ERVFRD-1, ESPNL, FAM163A, FAM181B, FAM237B, FGF9, FMO2, GABRA6, GAD2, GALP, GEMIN7, GGN, GLRB, GLT8D1, GNA11, GOLGA6L7, GPAA1, GPR55, GPR85,
GRIN3B, GRP, H2AC1, HHATL, HIC1, HLA-DMB, HMX3, HSF4, HSPB7, INHBC, INSYN1, IRX3, ITGA10, KCNA1, KHDC3L, KLHL30, KLHL41, KLK12, LCN10, LEF1, LOC124902436, LOC124906010, LPA, LRFN5, MAEL,
MALSU1, MAP6, MAS1, MCM4, MICALL1, MMP10, MUC20, MUSTN1, MYH7B, MYO1E, NECTIN4, NGEF, NHERF4, NKPD1, NLRP1, NLRP14, NLRP9, NMUR1, NPAS4, NR4A3, NRBP2, NRDC, NSA2, NUDT6, OR2AG1,
OR2AT4, OVCH1, PCDHB14, PCDHGB7, PDIA3, PDZRN4, PIGZ, PIK3C2G, PLA2G2A, PNMA5, PNOC, POU2AF2, PPP1R27, PPP3R2, PRG4, PRH2, PRPH, PTDSS1, PTGDS, PTH1R, PTH2, PTPN22, RAB36, RGCC, RNF123,
RPE65, RSAD2, RTL5, RTN1, RTTN, RUFY4, S100A14, SACK1A, SEPSECS, SH2D4B, SH2D7, SH3TC2, SHC4, SHMT2, SIAH3, SLC19A1, SLC25A52, SLC26A9, SLC2A7, SLC38A10, SLC6A12, SLFN12L, SMARCA1, SPDYE11, SPI1,
SPINK1, STK32A, STOML3, STRC, SYCP2, TAS2R3, TCEA3, TCF4, TECTB, TEKTIP1, TIGD3, TLDC2, TM4SF20, TMEM217, TMIE, TMPRSS11E, TMPRSS3, TNFRSF6B, TNFRSF8, TOX, TRAF3IP2, TSPAN3, TTC24, VSNL1, WNT3,
XBP1, XKR3, ZNF134, ZNF277, ZNF436, ZNF441, ZNF593OS, ZNF892, ZNG1E
